Organism: Mus musculus
Source: Enrichr library HDSigDB Mouse 2021
Set type: gene signatures collected for Huntington's disease research
Resource: https://www.hdinhd.org/

Genes (169):
Mir205hg, Sdr42e1, F12, Onecut1, Cpxm2, Ica1l, Ptgr1, Fcsk, Cebpa, Pls3, Pir, Robo3, Deptor, Acrbp, Acads, Chrna7, Cldn3, Atp8b3, Zfhx4, Ddx43, Dpp7, Pdgfb, Noxa1, Bbs2, Ccdc158,
Dok1, Ier5l, Bcas3, Ndn, Pcdh10, Jpx, Loxl3, Nudt18, Zfp57, Atp12a, Macrod1, Spata18, Prkn, Tmem64, Calcrl, Agpat3, Bicdl2, Trim61, Prodh, Rbm46, Prkx, Anp32b, Xkr4, Hmgcl, Ankrd7,
Vwf, Pla2g6, Rbbp4, Dnph1, Bnip3, Pou6f2, Spata20, C2cd4b, Elavl4, Trpv4, Npy1r, Pla2g2a, Maneal, Zrsr2-ps1, Angptl4, Pudp, Xrra1, S100a11, Pcdh11x, Tmem132c, Rasd1, Med14, Rhou, Fbxl16, Rn7sk,
Tdrd5, Grpr, Slc1a6, Magel2, Htr2c, H3c13, Tshz2, Mlh3, Gldn, Ctps2, Piwil2, Dbx2, Golga2, Rps28, Zfp30, Klhl4, Reps2, Neat1, Tmem132d, Cltrn, Dhtkd1, Nanog, Cyp11a1, M1ap, Syap1,
Scrn3, C3, Alg10, Ndfip1, Ank1, Nnat, Npb, Otogl, Meis3, Txlng, Hrh2, Cdkn1a, Fosl1, Rhob, Adora2b, Trim69, Iah1, Zfx, Cblc, Ifih1, Tmem144, Ddb2, Plcb1, Zc3h6, Fbxw8,
Hmx1, Ddit4, Meiob, Pold4, Mgmt, Cxcl5, Crat, Nhlh2, Ogdh, Fam72a, Ooep, Pdcd6ip, Xdh, Zmat3, Polh, Rbbp7, Cdc42ep5, Il1rap, Efcab3, Ogdhl, Gdf15, Nipsnap2, Bbc3, Trappc9, Ctcfl,
Parp12, Npr3, Arl2, Id2, Grm6, Tmc4, Mxra7, Tnfrsf10b, Lhfpl1, Eps8l2, Cyp27a1, C1qtnf4, C2cd4a, Gadd45b, A4galt, Lingo3, Adrb2, Rdm1, Grtp1

Gene set: Genes Up-Regulated In HD71Q Vs Normal GSE124664
Study: GSE124664
